# AP1M2

Organism: Homo sapiens
Source: CM4AI KOLF21J CRISPRi Gene Perturbation Atlas, Harmonizome

Up-regulated genes (263):
A2ML1, ABCB11, ABCB7, ACE2, ADH4, AGBL1, ALPG, ALS2CL, AMBP, AMZ2, ANGPTL3, ANKRD26, ANKRD55, ANKS1B, APOB, APOC4, ARFGEF1, ARHGEF10L, ARMCX5-GPRASP2, ARSF, ART3, ATG7, AWAT1, BAAT, BOD1,
C17orf114, C1orf105, C1orf52, CAMK2A, CCDC195, CCDC81, CCDC92, CCR6, CD248, CDH19, CDH22, CELA2A, CELF3, CFAP61, CHRD, CHRNA6, CHRNA7, CLDN16, CMBL, CNGB1, COX7A1, CPM, CPXM1, CRYBA1, CSAG1,
CSF1R, CST4, CTSK, CXCL14, CXCR5, CYP21A2, CYP4B1, DENND1C, DKK1, DNAJC22, DUSP15, DUXB, ECM1, EFCAB5, EFNA3, EIF2S3B, ELP5, EPHA7, ERCC1, ERVW-1, ETFDH, ETV3L, FAIM2, FANCD2, FBXL15,
FDX2, FGF6, FKBP8, FNDC1, FNDC7, FOXL2NB, FRMPD1, GATA4, GFRA3, GH1, GIGYF1, GLRB, GLUD2, GOLGA8K, GOLGA8R, GPC4, GRAMD1C, H2AC15, HAS1, HCRT, HCRTR2, HES7, HHATL, HMX3, HPX,
HRH4, IDO2, IGSF1, IKZF4, IL10RA, IL19, IL1RAP, IMPG2, INKA1, INTS4, ITGAL, IZUMO1, KAZALD1, KIF18A, KLK2, KLK7, LILRB3, LIX1L, LMOD3, LMTK3, LOC112694756, LOC122539214, LPA, LRRC24, LRRC46,
MAFB, MAML3, MFAP4, MGP, MOBP, MORC1, MPST, MRPS16, MS4A4E, MS4A6E, MSLN, MYB, MYLK3, NFILZ, NGFR, NLRP9, NMUR1, NNMT, NOTCH2NLB, NPNT, NR5A1, NUDT2, NXF2, OGG1, OLIG3,
OOSP3, OPTC, OR10A2, OR2AG2, OR2T8, OR51B5, OR51I2, OR52K1, OTUB2, OVOL3, OXT, PARD6G, PATE2, PAX7, PCBD1, PCDHGA2, PCDHGB1, PCDHGB7, PDCD1LG2, PGM5, PGR, PLEKHD1, PLEKHG7, PNMA8C, PRDM14,
PRELP, PRM1, PRPSAP1, PRR19, PSG8, PSTPIP2, PTP4A1, PTPRC, RAMACL, RASA4B, RBM24, RGPD1, RHOJ, RNASEL, RNF222, RNF39, RPL12, RPL3L, RSPO3, RTBDN, RTL5, RTN4RL1, S100A11, SAMD11, SAMD7,
SEMA3G, SEPTIN14, SERPINE3, SERPINI2, SET, SH2D6, SHBG, SIM2, SIX3, SIX6, SLC33A2, SLC47A2, SLC7A9, SMDT1, SOWAHB, SP3, SPAG4, SPAG8, SPATA31H1, SPINT3, SPMIP9, SPRR5, SPTLC2, SQLE, SYT5,
TAF7L, TAL2, TDO2, TENT5C, TESPA1, TEX48, TGM4, TMEM150B, TMEM163, TMEM250, TMEM40, TMEM81, TMEM86A, TNFRSF14, TNFRSF18, TRABD2B, TRIM73, TRMT10C, TSLIG1, TUBB1, TUBB8, TWIST1, TWNK, UFM1, UGT1A8,
UGT2A1, UQCRC2, URAD, USH1G, USP53, VEGFD, VSNL1, XKR7, YY2, ZNF248, ZNF556, ZNF875, ZNF891
